Organism: Homo sapiens
Source: Harmonizome dataset LINCS L1000 CMAP CRISPR Knockout Consensus Signatures
Set type: gene perturbation
Association: gene-gene associations by differential expression of gene A following perturbation of gene B
Measurement: gene expression by L1000 assay

Increased expression (249):
XIC SCGB2A1 LCN2 APOD SCGB1D2 NT5E PLAAT3 PEG3 KRT23 CDKN1A PERP HSPA1A ATF3 SFRP4 NEAT1 SCGB2A2 ASRGL1 DEPTOR SFRP1 DCN SPINK1 AEBP1 MMP7 EFHD1 NRCAM
IPO13 IL1R1 ANXA1 S100P TFPI2 ISG20 SCPEP1 CRYAB RRS1 SERPINA1 PELI1 THBS1 COL14A1 STXBP2 CLTB EPCAM SQSTM1 AMIGO2 AOC1 CXCL8 KRT19 IFI27 IER5 HMOX1 GCNT3
AKAP12 GULP1 SLC26A2 AZGP1 RRAGD PTK2B HSPH1 SPINT1 FTH1 HOMER3 BTG1 PLAAT4 GPRC5A HSPB1 COL15A1 SLC7A7 PLPP2 OSR2 NID2 TOX3 CAPN1 ALDH1A1 G0S2 CHAC1 INAVA
LEF1 BHLHE41 SH3YL1 TRANK1 PDZK1IP1 PRKAR2B TLR4 S100A11 ESRP1 PKP2 CILP FAIM SLC31A2 LYN GADD45A C3 NUDT9 MVP SAT1 ABCA8 RTCA HSPA6 MAP7 RRAGC GUCY2C
TPPP3 CCNG2 SERINC5 NPIPB3 CYBA CRISP3 LAMA2 MGP DDIT3 STC2 MYOF MUC5B ESR1 CLC H2BC5 FGF9 CA12 EIF5A THBS4 BIK PADI2 ZFPM2 DOCK9 STK38 KLHL24
KLK10 SRPK2 S100A9 TIPARP EEIG1 MFAP5 MXRA5 VAV3 ARHGEF3 GABRP AHNAK STX3 POLR2D TPD52L1 ITIH5 LY75 SLC18A1 MYB ANK2 AKR1C2 HSPB8 GPNMB SLC38A1 SPINT2 RCBTB2
NCALD MBOAT7 CLDN7 EMP1 AREG ELF1 VAMP8 PDGFRL SNAI2 BTG2 MGLL HK2 ANKRD11 TGFA MAP1LC3B DSP HTRA1 SIRPA MT1G ATP6V0D1 MT1X RESF1 ZNF91 CLEC11A SYNE3
SAMD9 C14orf132 MT1F FNDC3B DGKA DUSP5 PDGFRA CEBPB ISG15 FN1 SOX17 ZKSCAN1 SLC26A3 PYCARD HERPUD1 MITF AKR1C1 H2AC6 MYRF RIPK2 PRSS3 NAMPT OAT RASA4 PDCD4
NELL1 CTSD PPP1R15A IFI6 LARP6 FXR1 CLDN8 VNN1 HGD SLC7A11 HTR2B EIF6 PALMD POU2AF1 CYB5R2 FMOD BRD4 H2BC12 TRAPPC6A DDX21 RHOBTB3 MDK FILIP1L TPD52 UBE2L6
TUBB2A CFD FADS3 HOXC6 KLK6 CA4 SERPINA5 IRF6 MT1H RAB25 RASAL1 ARHGEF2 CAMK2N1 HSPA2 GUCA2A MUC1 COL16A1 GPX2 NUPR1 ATP8B1 CALB1 ERBB4 TNFAIP2 ADAP1

Decreased expression (247):
RPS4Y1 EIF1AY KDM5D BCHE FBXO11 GNAS S100A2 VCAM1 KIF20A GET1 COPS7A SCGB1A1 ANOS1 NETO2 PTPRZ1 PRKD3 BIRC5 AQP3 DDX3Y PGAM1 DCK CPS1 USP9Y CCNA2 PSMD10
RPA3 SERPINB6 GSTA4 PIP4K2B PRDX4 NMU SFTPD SFTPA2 SUB1 ALDOC TAF9B GPC4 HOPX RNASEH2A MAT2A RPS5 PCGF2 SOX11 HLA-DPA1 GSAP ENO2 NME4 TNC SKP1 TIMM22
LGALS13 FABP7 TYRP1 DCXR SFTPC SERPINB3 AKR7A2 SPARC SUMO3 GLO1 FOXG1 TGFBI SERPINI1 DLGAP5 KRT13 YEATS4 XPO7 RHOA LAGE3 ID1 CHKB SLC25A11 SELENOP HMGN1 ICAM3
SLC25A15 RPN2 SLC6A8 MXRA7 TTC3 SLC37A4 UAP1 POLE2 FGFR3 TRAPPC4 TBC1D16 PRPS1 TPI1 KCNN2 KRT6A RLIG1 TMEM45A CDC7 MPHOSPH9 FBXO5 SERPINB4 SLC2A4RG HDAC3 SFTPB FSTL1
CCNF VKORC1 TRMT5 HMMR PAICS HEY1 KCNK3 TMX1 RSAD1 NUSAP1 CDCA4 PRKCA TMEM38B CHEK2 MAGEA3 KANK2 FRS2 EPAS1 CSPG5 GGA1 CAPZB MCM5 GGH DEK PRDX2
SPCS3 ENO1 CD69 ADORA2B SPRR1B UNC119B FOXF1 OGFOD3 NUP85 NPR3 ABCE1 DEPDC1 PRC1 PAN2 TRIP13 NREP BAALC TMEM14A EDNRB VPS72 HMGN2 OLFM1 TTTY15 LEPR PCYOX1L
GSTA1 CDKN3 ADCY3 UBL3 LIG1 SHOX2 AURKA THAP12 MSMO1 PHB2 NXT2 AMD1 AQP4 H3-3B TK1 NHS B3GNT1 KIF18B RNF5 DCPS IMPDH2 PPAT PCSK1 RCN2 IFITM3
IMPA2 ESD FASTKD3 PXMP2 GLB1 PFN1 TOX SACS MPI DPYSL3 CIT NEIL3 TMA16 KIF11 SRSF1 MRPL36 NUDT21 ADAMTSL3 NR2F1 TSPAN13 ITGB3BP VBP1 POLR3G FANCL ALG8
HYAL1 ZDHHC4 LANCL1 ACTB RPA2 NUCKS1 ME2 KDELR2 NT5DC2 BMI1 COMMD10 FBN2 DUT GZMH PON1 HAUS4 PJA2 SERBP1 RGS1 L1TD1 MTRR SKP2 SPRY1 HSPA13 NNT
PTH2R KIF4A GPD1L CDK1 SSR4 SLC47A1 PTTG1 GINS1 COQ2 P4HA1 RUNX3 POGLUT2 PHLPP1 HPF1 SHLD2 LEPROTL1 FMO3 PLPBP PRF1 KIF18A NES PSMB3

Gene set: CASS4
Cas scaffolding protein family member 4.  (NCBI Entrez Gene Database, 57091)
Link: https://ncbi.nlm.nih.gov/gene/57091
